# CENPJ

Organism: Homo sapiens
Source: CM4AI KOLF21J CRISPRi Gene Perturbation Atlas, Harmonizome

Up-regulated genes (356):
ABCC8, ABCG2, ABI3, ACOT1, ACSM6, ADAMTS19, ADCY10, ADGB, ADH4, ADRB1, AFAP1L1, AGT, ALDH3A1, ANGPTL7, ANKRD33, AP3B1, AQP3, AQP9, ARHGDIG, ARHGEF15, ARMC12, ART1, ASB18, ASPA, ASTN1,
ATP1A4, ATP6V1G2, ATR, B3GNT9, BBOF1, BRD1, C16orf78, C1orf167, C22orf15, C5, C5orf58, C6orf52, C6orf58, CA14, CALHM2, CCDC102B, CCDC136, CCDC177, CCDC38, CCDC87, CCDC9B, CCK, CD27, CD37, CDC123,
CDC20B, CDC25B, CDCP1, CDH22, CDH26, CDHR4, CEL, CELF6, CEND1, CFAP107, CFAP44, CFAP73, CFAP91, CHD7, CLDN14, CLEC5A, CLIP4, CLTRN, CMKLR1, CNGB1, COL15A1, COL18A1, COMMD2, CPN1, CSDC2,
CTF1, CTU1, CTXN2, CYP4Z1, CYSRT1, DBP, DDX43, DEFB131B, DEGS1, DENND10, DEPP1, DGAT2, DGLUCY, DIS3L2, DISP2, DLEC1, DMTF1, DNAH6, DNAJC28, DNPEP, DRC3, DRP2, DTNB, EFCAB12, EGFL7,
ELFN2, EMILIN1, EMILIN3, ENTPD2, EPO, ETV2, ETV3L, FAM186A, FAM3D, FANK1, FAR2, FBP1, FCSK, FOXG1, FOXH1, FUCA2, GARIN1B, GAS1, GCKR, GIP, GJC3, GLRA1, GNA15, GNG8, GPALPP1,
GPAT3, GPR39, GRXCR2, GSTT2, GUCA1A, H4C2, HABP4, HAL, HAT1, HLA-DRB1, HPGD, HRH1, HSBP1L1, HSPA9, HSPBP1, HTATIP2, ICAM1, IFI6, IFIH1, IFIT1, IL22RA1, IL23A, IL40, INHA, INSYN1,
IRX4, KCNJ10, KCTD8, KIF17, KRT72, LBHD1, LGR5, LHX6, LINGO2, LOC124902436, LOC124903233, LORICRIN, LPO, MADCAM1, MAGEA2B, MAGEB17, MAP2K6, MCOLN3, MDGA1, MESP1, MFSD6L, MIIP, MILR1, MMAA, MMP28,
MOGAT3, MRPL46, MSANTD1, MTF1, MTNR1A, MTRFR, MUCL3, MYLK4, NAGPA, NCF1, NFE2, NKAIN4, NOL4, NOP9, NOTO, NPM2, NPNT, NTMT2, NTSR1, NUP62, NXPH3, NXPH4, OAF, OGDHL, OPN1SW,
OPTN, OR2A14, OR6A2, ORMDL3, P2RX7, P2RY2, PADI2, PARN, PARP10, PCDH19, PCDHB12, PCDHB15, PCDHB9, PCDHGA4, PDK3, PEPD, PGBD4, PI15, PIGZ, PLAC8L1, PLCL1, PLEKHN1, PLPP7, PLPPR2, PLSCR2,
PM20D2, PNPLA4, POLK, POMC, POTEI, PP2D1, PPP1R42, PRB2, PRODH, PROKR1, PRPH2, PRR12, PRSS36, PRSS41, PSCA, PSMA8, PTGFR, PTPN22, PTPRC, PWWP3A, R3HDML, RAD9B, RALYL, RBM39, RBP7,
REEP3, RFPL2, RFPL3, RGPD6, RGS22, RIBC1, RIC8B, RIMBP2, RSAD1, RSPH1, RTBDN, RUMY3, S100A14, S100A2, S1PR1, SAPCD1, SCARA5, SCFD1, SCMH1, SCN2A, SCNN1G, SCT, SELENOO, SERPINB1, SERPINF2,
SERPINI2, SFR1, SFRP4, SH2D7, SHCBP1L, SLC16A8, SLC28A1, SLC35G2, SLC49A3, SLC5A5, SLC5A8, SLC6A12, SLC6A2, SMC1B, SNAI2, SORBS1, SOX7, SPACA5, SPAG6, SPATA20, SPDYE1, ST18, STYXL2, SULT1A2, SULT2A1,
SUMO4, TAF1B, TAF8, TAFA1, TAFA3, TDO2, TECTA, TFCP2L1, TIE1, TLE6, TMA7B, TMC3, TMEM150B, TMEM175, TMEM176A, TMEM191C, TMEM213, TMEM217, TMEM235, TMEM35B, TMEM88, TNFSF13B, TP53I13, TPH1, TPH2,
TRIM31, TRPC4AP, TUBA4B, UFSP2, UGT3A1, UQCRHL, USP2, USP54, UTS2, UTS2R, VAV3, VIL1, VILL, VPS54, VWF, WDR49, WFDC5, ZBBX, ZC3H11A, ZEB1, ZFP3, ZFYVE27, ZNF177, ZNF227, ZNF285,
ZNF287, ZNF354C, ZNF547, ZNF658, ZNF81, ZRANB3
